Organism: Homo sapiens
Source: Enrichr library HDSigDB Human 2021
Set type: gene signatures collected for Huntington's disease research
Resource: https://www.hdinhd.org/

Genes (215):
ABCA1, ABCA8, ABLIM2, ADCY5, ADGRB3, ADGRL3, ALCAM, ANK3, ANO4, APLP1, APOE, APP, ARHGAP23, ASPA, ATP2B1, BIN1, BRINP3, CA2, CADM1, CADM2, CCDC88A, CD81, CD9, CDC37L1, CDH19,
CDH20, CDK19, CKB, CLDN11, CLMN, CSMD3, CSRP1, CTNNA2, CTNNA3, CTNND2, DAAM1, DDX5, DGKI, DMD, DOCK10, DOCK9, DPYD, EFNB3, ELMO1, ELOVL7, ENAH, EPHB1, EPN2, ERBB4, ERBIN,
FA2H, FGFR2, FHIT, FNBP1, FRMD4B, FRMD5, FTH1, GAB1, GAS7, GJC3, GNA12, GNAO1, GPM6A, GPM6B, GPR88, GRIA2, GRID2, GRIK1, GRM3, GRM7, HSPA8, IL1RAPL1, IL33, INF2, ITCH,
KCNAB1, KCNIP4, KCNK13, KIAA0930, KIF13A, KIF13B, KIRREL3, LAMA2, LIMCH1, LITAF, LMTK1, LRRC4C, LRRTM4, LSAMP, LUZP2, MACROD2, MAG, MAGI2, MAL, MAML2, MAP2, MAP4, MAP7, MAPT, MAST3,
MAST4, MBNL2, MBP, MDGA2, MICALL1, MOBP, MOG, MSANTD3-TMEFF1, MYO1D, NAALADL2, NALCN, NAV3, NBAS, NCAM2, NEGR1, NFIA, NKAIN1, NKAIN2, NLGN1, NPSR1, NRXN1, NRXN3, OPALIN, PACRG, PACS2,
PAK1, PAK5, PCDH11X, PCDH11Y, PCDH15, PCDH7, PCP4, PCYT2, PDE10A, PDE4B, PDE8A, PENK, PEX5L, PHACTR1, PHLDB1, PHLPP1, PIK3C2B, PLCL1, PLEKHG1, PLEKHH1, PLP1, PLS1, POLR2A, PPFIA2, PPP1R16B,
PRICKLE2, PRKCB, PRR5L, PTGDS, PTN, PTPRD, QKI, RALYL, RAP1A, RCBTB1, RNF220, ROBO1, RORA, RTN1, RTN4, SCD, SCN4B, SEMA6D, SGCZ, SHISA4, SHTN1, SIK3, SLAIN1, SLC24A2, SMAD7,
SMOC1, SOX10, SPAG5, SPOCK3, SRCIN1, ST18, ST6GALNAC3, STMN4, STRN3, SYNJ2, SYNPR, SYTL2, TCF4, TENM2, THSD7A, TMBIM1, TMEFF1, TMEFF2, TMEM178B, TMTC2, TRA2A, TRIM2, TRIM59, TRPS1, TSPAN2,
TTLL5, TTLL7, TTR, TTYH2, TUBB4A, UBE2E2, UGT8, UNC5C, VMP1, XRCC6, YPEL2, ZBTB16, ZBTB20, ZDHHC20, ZEB2

Gene list: Genes Changed In Oligodendrocytes Of R6/2 Vs WT PMID32681824
Study: PMID:32681824
